Organism: Homo sapiens
Source: Enrichr library LINCS L1000 Chem Pert
Set type: genes differentially expressed after treatment with a drug or compound
Resource: https://clue.io/

Up-regulated or higher (94):
PPIE CDC27 CACNA1G BRCA2 APRT TANC2 DNASE1L2 TLCD3A OLFML2B EP300 AASS PLCB3 SNHG20 GTF2H3 CHML CCNC KLHL20 LMX1B HHLA1 DYNC1LI2 PMPCA DDX28 GMFB EIF3M RFC5
LUM CRYGC PTGDR ZNF862 BTF3P11 CASKIN2 PMP22 PTPRJ KRAS HNRNPA3 LIMK1 ESM1 EPS8 CCT8L2 DPT GOLPH3 SRC ZC3H7B PTPRF ALDH18A1 HOMER2 CLN3 GHR EPS8L2 B9D2
TALDO1 APOC4 PAGR1 NKAPD1 AP3D1 ZNF132 BIRC2 TBC1D1 ARL6IP1 DCAF11 NOX4 CRYGB OR10J1 ANKRD12 NR2F6 ZNF821 RARB FSTL3 ITGB3 APC2 ADH5 ALOX5AP PRR5 ARF6 CALU
CCZ1 IL17RC RPAP1 CDC14A DNAJC6 KIRREL1 PNLIPRP2 ST3GAL6 EAPP GRN LAMB4 CEP76 ASGR2 CD81 BCL2 CCKBR CDC25B CD84 JUN

Down-regulated or lower (62):
AAK1, ABCA5, ABCA6, ACRV1, ADAMTS7, AKR1C1, AMPH, APBA1, ARHGAP15, ARHGAP28, ARHGAP35, ASB1, ASMT, ASPH, ATP6V0C, BCL6, BECN1, BET1, C1orf35, C6orf62, CALU, CAPN9, CASP1, CCL5, CCNB1,
CDC42BPA, CDK16, CENPS, DAXX, DOCK9, DSG2, EHMT1, EPAS1, ERVMER34-1, FGA, GNA11, GNAS, GOLGB1, GRK3, HAB1, HTR3A, IL13RA1, IL27RA, IPO13, ITCH, LHCGR, NOP14-AS1, NPFFR1, NQO2, PLP1,
PLS3, PODXL, POLR3F, PPP1R14B, PPP2R5B, PRUNE1, RFX1, RIMS2, RINT1, SCP2, SLC35F2, TRPM3

Gene set: CPC006 SKM1 6H-pac 1-10.0
